# GSE166914 1 V 0 ABEMACICLIB HUMAN

Organism: Homo sapiens
Source: Enrichr library RummaGEO DrugPerturbations 2025
Set type: genes differentially expressed after treatment with a drug or compound
Resource: https://rummageo.com/

Down-regulated or lower (1297):
DCAF17, JKAMP, DNM1, CAMLG, PPP1CB, STOX2, RPL23, TOP2A, AIFM1, ANXA4, SP9, PDZD8, CEP290, AKR1C3, TIMMDC1, TRIM41, FAM168B, MAPDA, GBE1, NTN3, THBS3, COX15, SQSTM1, SLC25A36, TEX2,
RPL4, H2AZ1, EEF1G, AFMID, CPNE3, MINDY1, MAGEH1, JAM3, ZC2HC1A, NLN, METAP1, SPON2, MIPEP, PGAP3, ROM1, SLC47A1, GLI1, HMOX1, TUBB3, ATP5PD, CTBP1, MVK, FLRT2, CCDC25, UQCRB,
DIXDC1, PRKACB, EBPL, LNPK, OSBPL9, FDFT1, KCTD18, PXMP2, INPP5B, ARG2, VPS8, ID3, UQCR10, MMP15, SMIM11, PREX2, GK, GYG2, NUBPL, PRTFDC1, RNF138, SETBP1, SLC24A1, COMMD9, STRADB,
NT5DC2, P2RX6, RAB7B, WASF1, RAB26, GLP2R, MRPS34, CRYZ, ERLIN2, ABCA1, IFT27, RCAN2, GLYAT, ZKSCAN2, PPP3CA, ST8SIA1, GLUL, RPL3, MTMR2, RPS6KA5, ETFDH, LYN, MCTS1, MRPS18B, UNKL,
ATP5PO, ZFP14, ARL2BP, EPDR1, HSDL2, COPZ1, NUDT2, SOS1, ADAM22, NPAS3, GATAD1, RAP2A, PEX11B, IFITM10, ABCA4, EI24, RPS6KA2, KATNAL2, RPL10A, KDELR2, LAPTM4B, DIS3L, PECR, MRPL34, NDRG1,
ACO2, PERP, DSTN, DNAI7, TBC1D20, ALCAM, HEXIM1, ACACA, PLB1, TNFRSF1A, STEAP2, HMGB1, FANCE, PNISR, FKBP5, COPS8, TTLL10, B4GALNT1, MYL6B, C11orf71, NME2, TNRC6B, ABCB6, VAPA, VCF2,
ADH5, TCAF1, OSBPL1A, FBXO25, AKR1C2, CREBL2, B4GAT1, BRAT1, ATP5MJ, UFSP2, MMP12, PEDS1, NAT8, DARS1, PIANP, ARL6IP1, GPR107, GM2A, RPLP0, CYP4F3, PREPL, AKAP9, CDON, SLC7A11, TTC3,
RB1CC1, ADGRL2, ACADSB, XPOT, PRADC1, ACAA2, STMP1, HGSNAT, MXD4, HDAC4, TBC1D4, WRNIP1, AGBL5, CBR3, GSR, LTA4H, PPIF, PIGX, MLF1, S1PR5, NECTIN1, TTLL1, INKA2, TTC39C, VAMP1,
KATNAL1, USP51, SPI1, ZFP62, COQ8B, HPS4, MAP3K12, EFHC1, F8, SOD1, PMVK, MAP1B, PIK3C2B, NCAPD2, EXTL1, KANK2, MTERF4, DUOXA2, UROS, ARPIN-AP3S2, ERI3, ARSD, ARL6IP5, KCND1, PMS2,
TSLIG3B, ATPSCKMT, FAM13A, CBX7, S100A4, KIF16B, SPAG16, SLX4IP, ANKRD36, CCDC171, PCNT, EMP2, NSF, KLHDC2, GNAQ, RPL34, CLCN5, CEP78, SCFD2, SEPHS1, LDLRAD4, PXK, BNIP3L, AMOT, PSMD1,
ZSCAN2, CETN2, ARB2A, NBDY, GMCL1, ZMYND11, NUAK1, NSUN3, ULBP1, TRMT1L, COA5, STXBP4, SMIM30, PLPP1, NAPEPLD, ALDH3B1, NEK9, CPEB1, RNF10, CMBL, EIF4E2, OBSCN, PPP2R5C, URI1, SMOX,
ATP5PF, ADAMTS5, HACD1, COPG2, ACAD10, BMF, EPB41, HR, ATP5F1A, PPIP5K2, IFT80, AHCY, THEM4, TBL1Y, PXMP4, GNAO1, RPL21, MRNIP, AHNAK2, NDUFS5, CBX5, AXIN2, DLX4, AKR1A1, TMT1A,
QPRT, NIT2, TRDN, NACC2, PDCD4, TNFRSF19, SH3BP5, REXO2, OARD1, TIGD1, RWDD4, ATP5PB, TLE1, RPL26L1, ZNF608, TMPRSS4, THRB, ELMOD2, TYRO3, CYB561A3, DDB2, EP400, TUBA4A, BPGM, ZDHHC7,
SDC2, PRKCA, DPY30, KIAA0930, SELPLG, GOLIM4, MGAT5, SCD, ZMYM2, CNRIP1, CHD3, ADGRL1, SPSB2, ARL3, AMZ2, SMIM10, NDUFAF8, UCHL1, FAM20B, GNG10, RAP1A, RSAD1, SUCLG1, INPP4A, SAMD11,
SLC25A13, PIERCE2, AKR1B10, MRPS14, ELAPOR1, SAMM50, PDSS2, GMDS, EIF2AK1, ANKRD44, RPS7, ADI1, HCFC1R1, TRIM46, TRIM66, RPL15, TMEM37, TEX36, GPX8, SCRN3, HMGN1, CYRIA, MGST1, WBP1, TMEM53,
EXO1, CERK, ECH1, SLC2A12, JADE1, PHKB, AK1, PTCH1, TMEM80, DGLUCY, ANKH, FZD7, ZNF862, PI15, SYT2, GCLM, CAMKK1, LRRC45, ARRB1, TNS2, WDR13, EPB41L1, LDHD, HMGN3, TBL1X,
COQ5, ANO10, COG6, GCLC, GOLGA8H, FADS2, KAT6B, PCYT2, COX7B, NECAB3, TRIM16, S1PR1, RBM45, GPAM, RYK, EHHADH, CEP20, PARN, ABCG2, AK5, CCNG1, NDRG3, HLTF, PRKAR2A, RNF20,
NUDT4, KLLN, GPCPD1, PGPEP1, TMEM151A, MAPKAP1, THRA, SKAP2, SLC22A5, FAM149B1, ADAMTS12, QARS1, SOX12, PEBP1, GSTM4, CEP57, KLF12, PTPMT1, ARHGAP21, MAVS, LITAF, GSTM2, SLC2A11, TCEAL8, ALDH3A1,
H3-3B, PCK2, SCTR, ABCD3, TACR1, PRDM6, INTS3, RNF170, SYCP2, OPN3, CLCN1, CROT, FANCC, GPR162, RAD17, ATRX, SOSTDC1, RTF1, ZNF446, SHTN1, TNPO3, POLR2G, IFT38, BORCS5, SLC49A4,
TMEM181, MYH10, YTHDC2, ZMIZ1, AP5S1, SLC25A35, DYNC2I2, ZMYND10, IFT140, LYRM7, KDELR3, TMTC4, REEP6, TXNRD1, FITM2, ARHGAP9, PITPNM2, METTL15, EGLN3, FOXN3, DAND5, HADH, KIAA1549, GLDN, KALRN,
MARCHF6, TBCK, APMAP, PDGFD, PIR, PRPF8, ATPAF2, ZNF33A, PRKAR2B, BPHL, ZBTB25, SULT4A1, OSR1, GPD1L, RPL6, BCKDHB, AAK1, ING5, POLR2B, IFFO1, DST, TMEM14A, NFU1, INTS8, KDM5D,
MRPL24, DIP2C, GNG2, SLC30A5, MMAB, FAM110B, NREP, ANKRD13C, TMEM64, SSBP2, PDPR, ACCS, KIAA0232, DENND5B, TSEN2, GDAP1, PRPSAP1, ANGPT1, NUDT16L1, ZC3H13, PIGP, ATP5MC2, ZMYM3, PFKM, ARHGEF25,
NPTXR, AGO1, ADISSP, NQO1, SMIM14, SNCB, IL6R, SLC39A9, LDHB, NEIL3, SNX30, SHMT1, FOXO1, TP53I3, SLC26A2, PGBD5, CDK2AP1, EXTL2, HEATR5A, SOST, DOCK11, ACAP3, SYBU, ATP5F1C, SLC7A8,
NUMA1, MRPL51, IDH1, FPGT-TNNI3K, TMEM230, SMARCA2, MEX3B, RPS10, LRRC20, FBF1, FLYWCH2, CEP44, BPTF, TRIQK, NEK1, ITPKB, DNM2, MFSD11, PM20D1, LONP2, PROC, ALDH5A1, NPRL3, PCYT1A, POP5,
GOLT1A, TMEM143, NDUFS3, FNBP1, FNDC4, METRN, PSPH, ASIC1, RNF14, HLF, AKIRIN2, POLI, SEPTIN1, STAG3, TSHZ1, SARS1, TENM3, OSCP1, RAB4A, MCUR1, HOXD8, ATP23, SLC25A20, PCBP3, GNPDA2,
SYNE1, KRABD2, RPA3, NDUFC2, RHNO1, KIF20A, FYCO1, DIDO1, VASH2, BLOC1S5, NDUFB7, EPHA5, MYO18A, CFAP68, SATB1, OLFM1, GXYLT2, NTPCR, MPG, PDHB, ZNF76, NPHP4, RXRA, CORIN, H2AZ2,
CYP4F11, PCNX2, DPM3, DHFR2, TBC1D7, SMARCE1, NDUFB10, HHIPL2, SPINT1, CUTC, HDLBP, ERG28, PPP2R5D, PCYOX1, SEPTIN2, BEND6, IGIP, ZNF287, ACOT8, PODNL1, OR2B8, EYA1, EXOC6B, ZNF577, GLE1,
KIF20B, IQSEC1, USP5, SLC4A3, SLC46A3, GLT8D1, SLCO2B1, NDUFA5, HDDC2, FAXDC2, CCR7, MYLIP, LRRN2, HP1BP3, PHYH, NPHP1, MLST8, MTCH2, ABCC4, C6orf89, KCTD7, ACBD7, PHGDH, CRACR2B, TRIB3,
REEP5, STRBP, ZNF532, CLSTN2, PCMTD2, NARS1, MYO9A, TMEM256, POLDIP2, PAX9, LYPD1, MIMS2, C19orf67, EEF2K, MARCHF8, NXPE3, FZD2, KLHDC8B, DYNC2H1, TAF9B, GLIPR1L1, SAE1, RPL7A, VTI1B, GDE1,
PALS2, ATP5F1B, VARS2, ZNF616, TSPYL4, LEF1, LRRFIP1, FOXF2, WASHC5, SERINC3, MGST3, B9D1, PAFAH1B3, GALNT11, ACOT13, PPM1L, SPIDR, PTGR1, RGPD1, HEBP1, MAP7D2, CYP2R1, ATP6V1E2, EXOC4, SRP14,
TPGS2, CLASP1, C21orf58, SCD5, PBX3, TRAPPC6A, PLA2G12A, TMEM218, MORF4L1, SERINC5, USP22, CALM1, ADGRG2, LRCOL1, ACKR3, HSDL1, CCNY, LDLR, GSTM3, VPS45, SMYD3, UQCRH, ZCCHC14, ZNF664, KANK1,
CYB5R5, TDP2, REEP1, PTGFRN, UNC119B, SUSD5, AREG, RAB10, COG4, SYT12, PLCB4, LPIN1, QDPR, NUDT16, SERPINB6, WDR91, ADAMTS15, TMEM242, SAP30L, BRI3BP, NT5M, IMPA2, NLRP4, ORAI2, SULF2,
PIGU, WDR70, MAP3K20, TMEM116, NECAB2, STMN1, DCUN1D4, TLR6, CPT1C, TBPL1, FBXO3, RMDN1, ATP5MC1, ABCB4, METTL5, CDK19, RNF141, SMAD9, NRDC, ABHD10, ANKRD34A, PCDHB12, NDUFB5, ARPC3, THEM6,
TMEM120A, TMX3, RAB3IL1, CBX2, PSKH1, C5, PACSIN2, TMEM132B, ARHGAP28, KCNIP3, PPA2, KIAA1671, ASAP3, SLITRK6, EPHX1, BBS4, TRIB2, CDK15, DOCK1, REPS1, RAB40B, GPNMB, RFXAP, SPTBN4, TKT,
COG7, C3orf18, SOAT1, NUCKS1, CBLN2, EHMT2, IMPDH2, NT5DC1, PRDX1, RNF130, COA3, CSTPP1, PHKA2, YWHAZ, TMEM187, CSDE1, PEG10, PIGK, SLC36A4, NFE2L2, BMP7, ANAPC5, HACD3, DCAF8, TRAPPC11,
FKBP7, SPATA6, ST3GAL1, ZFTRAF1, SND1, FECH, CTDSP2, ERC1, EEF1A1, ROBO1, PALM3, CHMP1B, NIPSNAP1, LMLN, ATP6V1A, HBS1L, CEBPZOS, NDUFAF6, PPT1, COQ4, CC2D2A, YWHAQ, PPT2, DNAJB2, TMEM107,
PSIP1, MRPL11, WASHC3, DNAL1, ANKS6, CEP63, ARHGAP35, RPS4X, TDO2, MAPT, KITLG, PLCD1, ALDH1A1, TRAM2, HECTD1, IQCF1, RER1, PARVA, EEIG1, CFAP263, BBS9, PRR11, CREG1, SLC35E2B, CDC42BPA,
TOR3A, TIMM8B, HECW2, TCTA, SFXN2, PHF20, PCYOX1L, RASL11A, BCL9, TADA3, AKR1C1, NFIX, PDK2, ECI2, RECQL5, TBC1D14, TCTN1, BFSP1, STK16, CMTM8, MSI2, RPS6, SRR, EEPD1, PDE5A,
MDH1, KCNE4, VSIG10, RTN3, ASCC1, LAMB1, HMGB3, ROGDI, DPYSL2, STARD7, MAF, PAAF1, NQO2, HOXB13, PPM1M, SLC1A4, SPATA20, LIMCH1, PPIP5K1, FOXL2NB, BCAT2, CEP126, GPR137, MLEC, SNCAIP,
USP46, BIN1, VAT1, ABCC2, OR6C74, MSMO1, BRD3OS, ZFAND5, GLI3, TFDP2, TMEM183A, TSC22D3, MFF, ANGEL1, IFT172, GNAL, PLA2G6, RAVER2, SORT1, RNF167, COQ6, PEX12, ABHD4, RDM1, GPIHBP1,
COX6A1, ZFHX4, SELENOP, FAABTP, SKP1, SLC35F5, NUDT11, VAV3, ZNF471, TEAD2, ZNF248, RPL22, MLLT11, ZDHHC4, UBE2E3, CCDC78, SYNJ2, MEGF9, SH3BP2, ZNF318, NKX2-1, CLCN3, HECW1, CTSH, IFT81,
MKS1, BCAS3, MCOLN3, PTEN, ATOSA, VDAC3, CALB2, GATD3, MAGED1, SEMA5A, CARNMT1, SNAI2, DCPS, EIF2D, MASP1, GET1, B4GALT6, GPRC5C, GDF11, EPRS1, TCFL5, KIZ, KRIT1, GTF2H2C, RARS2,
CNOT7, MDH2, ZNF286A, DBI, ZNF514, RPS3A, SLC1A5, TMEM65, GPC1, MEGF8, PRMT2, ALX4, BICRAL, NHLRC1, STK36, ODAD3, NOL3, GCSH, FAM117B, PHTF2, OMA1, ATP7A, SNX29, UGDH, MAP2K5,
ZBTB7C, LAGE3, STARD3NL, TSPAN7, SMARCD3, DYNC1I2, PIP4K2B, GPR35, RPP40, SPATS2, NUDT9, ANAPC16, RHOA, SNRNP200, IQCE, PPP2R5A, WDR31, RPS20, HSD17B4, HS6ST1, SLC23A1, DCAF11, SNAI1, SNTB2, HOXC10,
TCEANC2, SDC3, HDGFL3, TOMM20, CHD4, MPC1, UBE4B, UBL3, VPS26B, MAN1A2, CHORDC1, SCNN1A, ZNF367, ADAMTS1, HACD2, RPS4Y1, DPYSL3, FARS2, SH3PXD2A, TARBP1, WDR17, PDZD11, FBXW8, LMBRD1, CUL3,
ZC3H7A, NDUFA6, DDB1, MAP2K6, FAM168A, RETREG2, SLC12A8, SPATC1L, HMGCS1, RBM24, SYNDIG1, UQCRC2, GSE1, UROD, TMA7, GRHPR, VPS52, TCEA2, KIF5A, R3HDM1, PPP1R3C, HNRNPH2, MBTPS1, AMACR, C17orf75,
METAP1D, PADI3, TUBA1A, PBX1, NDUFB3, SPRY3, TMEM231, USP30, SUCLG2, EPHB4, SIRT3, BABAM2, ADGRA3, ACY1, MCCC1, OSGIN1, SLC47A2, ALAD, IFT70A, F2RL2, ZBED3, ITGB3BP, HDAC8, AKAP6, PLXND1,
ZNF362, RMND5A, RNF150, ZNF260, RBBP9, MTR, CACNG4, EIF3L, PLCD4, SDHB, HIPK2, SP8, MADCAM1, KLC4, H2AC6, TK2, LDB2, IQGAP2, PATJ, IL17RC, RPUSD3, NHLRC2, ID2, LRRC56, COLEC12,
BIVM, DNAJC21, EIF4B, TMC4, DENND10, PRRT3, TBXAS1, ARHGEF9, CXXC1, ZSWIM7, RUFY1, H4C15, KIT, SPTSSA, ARHGEF3, PIGZ, DCAKD, NDUFA8, GNPDA1, CCDC6, GABRB3, TMEM14C, EBF1, DSEL, MBNL3,
ZNF18, IPO13, DPH5, FAM47E-STBD1, PTPN13, KDM1B, TXN2, RAB27A, ARL17B, ETNK2, MUSK, CUL7, PYCR1, SNX18, SV2A, ST13, SLC38A3, ZNF10, ZNF184, NDRG2, APELA, BUB1B, ITGA8, RPL7, NNT,
EMC3, HLCS, RPL5, TBC1D5, LAPTM5, RHOBTB1, AARS1, CLIP3, CCDC102B, FBXO33, CPSF3, NRCAM, MTUS1, NDRG4, FUZ, ZNF425, SP3, BBOF1, NT5C3B, TSPAN6, DAD1, SRXN1, POPDC3, TUB, GTF2H5,
STEAP1, FLG, PTGR3, ASF1A, ZNF846, ACVR2A, CDK5, SRI, ZMAT3, TRAK1, DEMA1, NUDT3, HIBCH, IARS1, ALDH3A2, ANKMY2, PRUNE2, ERMAP, ARPC1A, MYO5A, ACOX1, RAP1GAP

Study: GSE166914
